# LJP009 MCF7 24H-mitoxantrone-10

Organism: Homo sapiens
Source: Enrichr library LINCS L1000 Chem Pert
Set type: genes differentially expressed after treatment with a drug or compound
Resource: https://clue.io/

Up-regulated or higher (63):
- STAT1 (signal transducer and activator of transcription 1)
- RPS4Y1 (ribosomal protein S4 Y-linked 1)
- PRKAR2B (protein kinase cAMP-dependent type II regulatory subunit beta)
- ALDOA (aldolase, fructose-bisphosphate A)
- CAPN1 (calpain 1)
- TCL1A (TCL1 family AKT coactivator A)
- CLPX (caseinolytic mitochondrial matrix peptidase chaperone subunit X)
- PRKACB (protein kinase cAMP-activated catalytic subunit beta)
- QDPR (quinoid dihydropteridine reductase)
- CD36 (CD36 molecule (CD36 blood group))
- MAGEA6 (MAGE family member A6)
- ALDH1A3 (aldehyde dehydrogenase 1 family member A3)
- PECAM1 (platelet and endothelial cell adhesion molecule 1)
- SCNN1A (sodium channel epithelial 1 subunit alpha)
- HGD (homogentisate 1,2-dioxygenase)
- CDH1 (cadherin 1)
- CDH6 (cadherin 6)
- FAM149A (family with sequence similarity 149 member A)
- DPH2 (diphthamide biosynthesis 2)
- SERPING1 (serpin family G member 1)
- SLIT2 (slit guidance ligand 2)
- DDX3Y (DEAD-box helicase 3 Y-linked)
- TCTN1 (tectonic family member 1)
- ZMYM2 (zinc finger MYM-type containing 2)
- IL13RA2 (interleukin 13 receptor subunit alpha 2)
- MIPEP (mitochondrial intermediate peptidase)
- FOLR1 (folate receptor alpha)
- EIF1AY (eukaryotic translation initiation factor 1A Y-linked)
- R3HDM4 (R3H domain containing 4)
- GSTP1 (glutathione S-transferase pi 1)
- SERPINF1 (serpin family F member 1)
- CPM (carboxypeptidase M)
- CLGN (calmegin)
- COL6A1 (collagen type VI alpha 1 chain)
- PERP (p53 apoptosis effector related to PMP22)
- HLA-DQA1 (major histocompatibility complex, class II, DQ alpha 1)
- ATP2B1 (ATPase plasma membrane Ca2+ transporting 1)
- KDM5D (lysine demethylase 5D)
- FOSB (FosB proto-oncogene, AP-1 transcription factor subunit)
- SQSTM1 (sequestosome 1)
- AQP3 (aquaporin 3 (Gill blood group))
- RBM3 (RNA binding motif protein 3)
- LRBA (LPS responsive beige-like anchor protein)
- EPCAM (epithelial cell adhesion molecule)
- DBN1 (drebrin 1)
- CD55 (CD55 molecule (Cromer blood group))
- TMEM47 (transmembrane protein 47)
- ALDH2 (aldehyde dehydrogenase 2 family member)
- GSTA4 (glutathione S-transferase alpha 4)
- SEL1L3 (SEL1L family member 3)
- NRGN (neurogranin)
- SMARCD2 (SWI/SNF related BAF chromatin remodeling complex subunit D2)
- MAGEA3 (MAGE family member A3)
- HLA-DQB1 (major histocompatibility complex, class II, DQ beta 1)
- STC1 (stanniocalcin 1)
- ODC1 (ornithine decarboxylase 1)
- CAVIN2 (caveolae associated protein 2)
- PF4 (platelet factor 4)
- NRCAM (neuronal cell adhesion molecule)
- SLC2A3 (solute carrier family 2 member 3)
- RUBCNL (rubicon like autophagy enhancer)
- THY1 (Thy-1 cell surface antigen)
- KDM6B (lysine demethylase 6B)

Down-regulated or lower (117):
IFI44, CDCA4, EFNA1, PLPP3, SPRY2, GATA3, TACSTD2, KRT7, OGT, NET1, WLS, PLEKHF2, TPBG, S100P, RPP38, CCNG2, CEBPB, IFI44L, LRIG1, KHDC4, FZD7, CA12, CDK7, VEGFA, TIPARP,
TM4SF1, IDI1, FOXJ3, KDM3A, VGLL4, NOP56, GPR137B, CBR3, ARID4B, EFHD1, FN1, CDKN1B, BAMBI, TFAP2A, RIN2, POLG2, SCD, NUP62, WT1, HSPA2, SMAD7, BHLHE41, WEE1, MYC, MTF2,
NGDN, TLR4, BASP1, ASXL1, DLK1, IFRD2, ARHGEF3, SAMD4A, FABP4, PIK3R1, RAI14, MYLIP, GCH1, IER3, SERPINB5, XBP1, KANSL2, EIF1AX, MAPKAPK5, SOX4, TIMM9, DHRS2, SORL1, HSPA8, CD58,
BTG1, HSPA1A, CCNA2, EIF5, SSH1, MGP, TBX3, PCBP2, NOTCH2NLA, ABCF3, PTX3, HNMT, MKNK2, PARP2, CCNF, MREG, C6orf62, NFIB, PLAGL2, SRGN, TSPAN5, PDLIM1, MYBL1, MAPKAPK3, NFKBIA,
IER5, NCK1, MATN2, CANT1, NIBAN1, CYP1B1, VEZF1, XIST, AZGP1, HES1, ZFP36L1, ZNF292, MARCKS, CGRRF1, ID3, TSKU, LPAR6
